Organism: Homo sapiens
Source: Enrichr library LINCS L1000 Chem Pert
Set type: genes differentially expressed after treatment with a drug or compound
Resource: https://clue.io/

Up-regulated or higher (146):
ACKR4, ADRA2B, ALOX5AP, ARHGAP19, ARHGAP22, ARID4B, ARSD, ATP5F1D, ATP6V0A1, BRD3OS, BTF3P11, CCKAR, CCL2, CCND1, CD4, CEP72, CFAP68, CMAS, COCH, CPD, CTSE, DCAF11, DDX31, DIMT1, DOCK6,
DOCK9, DSN1, DTX2, ESR1, FBLN2, FBXO24, FRZB, GJB3, GUF1, HACL2, HIC2, HNRNPA3, HSPA1L, HSPG2, HTR2C, HTR3A, HTR5A, HUNK, HUS1, IFNGR1, IFNW1, IGF1R, IGKC, IKZF1, INE1,
INO80B, INPP5B, ITGA4, ITGB5, ITGBL1, ITPR1, JUN, KAT8, KCND3, KCNK5, KERA, KIAA0894, KIR3DL1, KLHL9, KRT16, LMO4, LOXL2, MAP2K2, MEIS3P1, MLEC, MPP3, MSX1, MT1G, MTMR1, MTMR7,
NASP, NBR1, NCR3, NOX1, NOX4, NPAS2, NPM1, NPTN, NR3C1, NR4A2, NR4A3, NRXN2, OGFOD1, PATJ, PAX4, PDE4DIP, PGGT1B, PLCE1, PLPBP, PLSCR2, PLXNB2, PPFIBP2, PPIA, PPP1CB, PPP1CC,
PRAF2, PRAMEF11, PRDM4, PRKCI, PRNP, PRR14, PTMA, PTPRO, RETSAT, RFX1, RGS17, RNASEH2A, RTN3, SLC29A1, STK38, SYNRG, SYTL2, TAF4, TAF6, TALDO1, TANC2, TAOK2, TAPBPL, TAX1BP1, TBC1D1,
TBX10, TCF12, TCF3, TCP10L3, TLL2, TM4SF1, TM9SF1, TMPRSS3, TPI1, UCP3, ULK2, WSB1, ZNF362, ZNF783, ZNF84, ZNF93, ZNHIT2, ZNHIT6, ZNRF4, ZP2, ZRSR2

Down-regulated or lower (127):
- ABCD1 (ATP binding cassette subfamily D member 1)
- ABCF3 (ATP binding cassette subfamily F member 3)
- ABHD2 (abhydrolase domain containing 2, acylglycerol lipase)
- ABHD5 (abhydrolase domain containing 5, lysophosphatidic acid acyltransferase)
- ACO2 (aconitase 2)
- ADCY2 (adenylate cyclase 2)
- ADI1 (acireductone dioxygenase 1)
- AIMP2 (aminoacyl tRNA synthetase complex interacting multifunctional protein 2)
- AKT1 (AKT serine/threonine kinase 1)
- ALDOA (aldolase, fructose-bisphosphate A)
- AP4E1 (adaptor related protein complex 4 subunit epsilon 1)
- APBB2 (amyloid beta precursor protein binding family B member 2)
- ARHGAP25 (Rho GTPase activating protein 25)
- ARTN (artemin)
- ASAH1 (N-acylsphingosine amidohydrolase 1)
- ASCL1 (achaete-scute family bHLH transcription factor 1)
- ATF4 (activating transcription factor 4)
- ATXN7L1 (ataxin 7 like 1)
- B3GALT1 (beta-1,3-galactosyltransferase 1)
- B3GAT1 (beta-1,3-glucuronyltransferase 1)
- BIRC2 (baculoviral IAP repeat containing 2)
- BLCAP (BLCAP apoptosis inducing factor)
- BMP1 (bone morphogenetic protein 1)
- BMP6 (bone morphogenetic protein 6)
- BNC2 (basonuclin zinc finger protein 2)
- BTC (betacellulin)
- C9 (complement C9)
- CACNA1I (calcium voltage-gated channel subunit alpha1 I)
- CACYBP (calcyclin binding protein)
- CALM1 (calmodulin 1)
- CALM3 (calmodulin 3)
- CALR (calreticulin)
- CAPN2 (calpain 2)
- CAPN9 (calpain 9)
- CAPRIN2 (caprin family member 2)
- CASKIN2 (CASK interacting protein 2)
- CCL19 (C-C motif chemokine ligand 19)
- CCL5 (C-C motif chemokine ligand 5)
- CD14 (CD14 molecule)
- CD81 (CD81 molecule)
- CD86 (CD86 molecule)
- CD8A (CD8 subunit alpha)
- CDK2 (cyclin dependent kinase 2)
- CDKN2D (cyclin dependent kinase inhibitor 2D)
- CEACAM5 (CEA cell adhesion molecule 5)
- CEP135 (centrosomal protein 135)
- CEP83 (centrosomal protein 83)
- CETN3 (centrin 3)
- CFLAR (CASP8 and FADD like apoptosis regulator)
- CHD3 (chromodomain helicase DNA binding protein 3)
- CHKA (choline kinase alpha)
- CIB2 (calcium and integrin binding family member 2)
- CLN3 (CLN3 lysosomal/endosomal transmembrane protein, battenin)
- CNGB1 (cyclic nucleotide gated channel subunit beta 1)
- CNPPD1 (cyclin Pas1/PHO80 domain containing 1)
- CNTNAP1 (contactin associated protein 1)
- COMT (catechol-O-methyltransferase)
- COPB2 (coat protein complex I subunit beta 2)
- CPNE1 (copine 1)
- CPNE6 (copine 6)
- CRB1 (crumbs cell polarity complex component 1)
- CYP1A1 (cytochrome P450 family 1 subfamily A member 1)
- CYP3A43 (cytochrome P450 family 3 subfamily A member 43)
- DAXX (death domain associated protein)
- DCAF6 (DDB1 and CUL4 associated factor 6)
- DENR (density regulated re-initiation and release factor)
- DIAPH1 (diaphanous related formin 1)
- DKFZP547G183
- DSP (desmoplakin)
- DYNC2LI1 (dynein cytoplasmic 2 light intermediate chain 1)
- ECHDC3 (enoyl-CoA hydratase domain containing 3)
- EEF1D (eukaryotic translation elongation factor 1 delta)
- EHD1 (EH domain containing 1)
- EHMT1 (euchromatic histone lysine methyltransferase 1)
- ELK1 (ETS transcription factor ELK1)
- ELK4 (ETS transcription factor ELK4)
- EML3 (EMAP like 3)
- EMX1 (empty spiracles homeobox 1)
- EP300 (EP300 lysine acetyltransferase)
- ERG (ETS transcription factor ERG)
- ESRP2 (epithelial splicing regulatory protein 2)
- ESRRA (estrogen related receptor alpha)
- ESS2 (ess-2 spliceosome associated protein)
- ETHE1 (ETHE1 persulfide dioxygenase)
- ETV5 (ETS variant transcription factor 5)
- FAM163A (family with sequence similarity 163 member A)
- FBXO38 (F-box protein 38)
- FERMT2 (FERM domain containing kindlin 2)
- FIRRM (FIGNL1 interacting regulator of recombination and mitosis)
- FIS1 (fission, mitochondrial 1)
- FN1 (fibronectin 1)
- FUBP1 (far upstream element binding protein 1)
- GABRA4 (gamma-aminobutyric acid type A receptor subunit alpha4)
- GATA3 (GATA binding protein 3)
- GINS1 (GINS complex subunit 1)
- GOLPH3L (golgi phosphoprotein 3 like)
- GP2 (glycoprotein 2)
- GPATCH8 (G-patch domain containing 8)
- HOXB6 (homeobox B6)
- ICA1 (islet cell autoantigen 1)
- IPO13 (importin 13)
- LINC00574 (long independently transcribed non-coding RNA 574)
- OXCT1 (3-oxoacid CoA-transferase 1)
- PAPPA2 (pappalysin 2)
- PDLIM1 (PDZ and LIM domain 1)
- PGM1 (phosphoglucomutase 1)
- PLSCR1 (phospholipid scramblase 1)
- PMAIP1 (phorbol-12-myristate-13-acetate-induced protein 1)
- POLD4 (DNA polymerase delta 4, accessory subunit)
- POP4 (POP4 ribonuclease P/MRP subunit)
- PPIG (peptidylprolyl isomerase G)
- PRKACA (protein kinase cAMP-activated catalytic subunit alpha)
- RPP38 (ribonuclease P/MRP subunit p38)
- SCAND1 (SCAN domain containing 1)
- SHB (SH2 domain containing adaptor protein B)
- SHC1 (SHC adaptor protein 1)
- SLC35F6 (solute carrier family 35 member F6)
- SPX (spexin hormone)
- ST6GALNAC2 (ST6 N-acetylgalactosaminide alpha-2,6-sialyltransferase 2)
- STAT5B (signal transducer and activator of transcription 5B)
- STK10 (serine/threonine kinase 10)
- TBP (TATA-box binding protein)
- TNFRSF4 (TNF receptor superfamily member 4)
- TP53 (tumor protein p53)
- TSPAN4 (tetraspanin 4)
- ZNF862 (zinc finger protein 862)
- ZNF91 (zinc finger protein 91)

Gene set: CPC019 A549 24H-BRD-K96076993-10.0
